CPC007 MCF7 24H-BRD-K13665914-10.0
Homo sapiens, Enrichr library LINCS L1000 Chem Pert

Set type: genes differentially expressed after treatment with a drug or compound
Resource: https://clue.io/

Up-regulated or higher (41):
WSB2, JUN, ATXN2L, DCAF11, APBA1, BMP10, WNT7A, C1orf35, ITGA8, HNRNPA3, NR4A3, LMO4, EDA2R, LILRB3, CALM1, ACTL7A, IFNA14, KCNA2, OR10J1, BNIP3, ATP6V0E1, H2BC8, PPP6R1, PROS1, ADH5,
ARIH1, REEP4, PSMB5, DMWD, APEH, ASRGL1, STK10, ADCY9, PKLR, ICA1, DTX2, CAPRIN1, EPOR, COPS7B, SNCA, PRR14

Down-regulated or lower (28):
ACTG1, ATP6V1D, AURKA, BAHD1, CA5BP1, CCL13, CCNC, CCND2, CDKN2A, CHD7, COX7C, CPA2, CPNE6, EED, ELK4, EXOC2, FCAR, GATA3, IFNA2, JMJD6, KCNK15, KIFBP, MAPK9, OXCT1, TIMM17B,
TM9SF3, TMEM258, ZC2HC1C
